# CPC012 HT29 6H-BRD-K95976153-10.0

Organism: Homo sapiens
Source: Enrichr library LINCS L1000 Chem Pert
Set type: genes differentially expressed after treatment with a drug or compound
Resource: https://clue.io/

Up-regulated or higher (35):
ACTN2, ADH5, AKR1C2, ASRGL1, BATF, CACYBP, CASQ2, CBFA2T2, CBLL1, CCDC144A, CDH3, CDHR1, CFAP45, CLEC7A, CLPX, CREB1, DICER1, DLGAP4, DSG2, EDA, EIF5A, EP400, FAM20B, FRS3, HFE,
HSPH1, IDH3A, IFNA2, NAXD, NOLC1, PLS1, PTPRF, RADX, RASGRF1, TRIM13

Down-regulated or lower (12):
ABHD6, AGXT, CUL4B, CUL5, GOSR1, ITGBL1, KCNA3, PTPRK, ZSCAN18, ZSCAN2, ZSCAN5A, ZSWIM1
